Organism: Homo sapiens
Source: Enrichr library LINCS L1000 Chem Pert
Set type: genes differentially expressed after treatment with a drug or compound
Resource: https://clue.io/

Up-regulated or higher (88):
- DSP (desmoplakin)
- MELK (maternal embryonic leucine zipper kinase)
- DGCR11 (DiGeorge syndrome critical region gene 11)
- FOXC2 (forkhead box C2)
- EPOR (erythropoietin receptor)
- TMEM258 (transmembrane protein 258)
- NR0B1 (nuclear receptor subfamily 0 group B member 1)
- COL1A1 (collagen type I alpha 1 chain)
- CAPZA2 (capping actin protein of muscle Z-line subunit alpha 2)
- CDC42EP1 (CDC42 effector protein 1)
- PKLR (pyruvate kinase L/R)
- AK2 (adenylate kinase 2)
- OGT (O-linked N-acetylglucosamine (GlcNAc) transferase)
- POU5F1P4 (POU class 5 homeobox 1 pseudogene 4)
- CDHR1 (cadherin related family member 1)
- NOTCH1 (notch receptor 1)
- POLD4 (DNA polymerase delta 4, accessory subunit)
- HOMER2 (homer scaffold protein 2)
- HSD17B11 (hydroxysteroid 17-beta dehydrogenase 11)
- PHGDH (phosphoglycerate dehydrogenase)
- TMPRSS3 (transmembrane serine protease 3)
- SYNGR3 (synaptogyrin 3)
- NSUN6 (NOP2/Sun RNA methyltransferase 6)
- HEBP1 (heme binding protein 1)
- HLTF (helicase like transcription factor)
- DDX28 (DEAD-box helicase 28)
- DCAF11 (DDB1 and CUL4 associated factor 11)
- EDA (ectodysplasin A)
- UBE2C (ubiquitin conjugating enzyme E2 C)
- ERLIN1 (ER lipid raft associated 1)
- DKC1 (dyskerin pseudouridine synthase 1)
- ELK4 (ETS transcription factor ELK4)
- DICER1 (dicer 1, ribonuclease III)
- RASA1 (RAS p21 protein activator 1)
- ALDOB (aldolase, fructose-bisphosphate B)
- APOE (apolipoprotein E)
- UBAP2L (ubiquitin associated protein 2 like)
- CNTN1 (contactin 1)
- ESR1 (estrogen receptor 1)
- CRY2 (cryptochrome circadian regulator 2)
- TBXA2R (thromboxane A2 receptor)
- HSPH1 (heat shock protein family H (Hsp110) member 1)
- HLF (HLF transcription factor, PAR bZIP family member)
- NFATC3 (nuclear factor of activated T cells 3)
- BNC2 (basonuclin zinc finger protein 2)
- BSPRY (B-box and SPRY domain containing)
- ELAVL1 (ELAV like RNA binding protein 1)
- VAV3 (vav guanine nucleotide exchange factor 3)
- EIF4B (eukaryotic translation initiation factor 4B)
- LAP3 (leucine aminopeptidase 3)
- ARHGAP19 (Rho GTPase activating protein 19)
- ZNF586 (zinc finger protein 586)
- C5 (complement C5)
- CACNA1D (calcium voltage-gated channel subunit alpha1 D)
- AMZ2 (archaelysin family metallopeptidase 2)
- SMYD3 (SET and MYND domain containing 3)
- CCL25 (C-C motif chemokine ligand 25)
- CRTC3 (CREB regulated transcription coactivator 3)
- EDA2R (ectodysplasin A2 receptor)
- ADH5 (alcohol dehydrogenase 5 (class III), chi polypeptide)
- ALDH3A1 (aldehyde dehydrogenase 3 family member A1)
- ATAD2 (ATPase family AAA domain containing 2)
- ABCD3 (ATP binding cassette subfamily D member 3)
- HNF4G (hepatocyte nuclear factor 4 gamma)
- TFPI (tissue factor pathway inhibitor)
- JPT2 (Jupiter microtubule associated homolog 2)
- DDX18 (DEAD-box helicase 18)
- NR0B2 (nuclear receptor subfamily 0 group B member 2)
- CASP1 (caspase 1)
- CEP97 (centrosomal protein 97)
- PTK2B (protein tyrosine kinase 2 beta)
- SUB1 (SUB1 regulator of transcription)
- HSP90B1 (heat shock protein 90 beta family member 1)
- ARHGEF3 (Rho guanine nucleotide exchange factor 3)
- SMC1A (structural maintenance of chromosomes 1A)
- GAPDH (glyceraldehyde-3-phosphate dehydrogenase)
- HADHA (hydroxyacyl-CoA dehydrogenase trifunctional multienzyme complex subunit alpha)
- DNAI2 (dynein axonemal intermediate chain 2)
- ARHGAP22 (Rho GTPase activating protein 22)
- CLEC16A (C-type lectin domain containing 16A)
- CORO1A (coronin 1A)
- CACFD1 (calcium channel flower domain containing 1)
- NREP (neuronal regeneration related protein)
- PTMA (prothymosin alpha)
- ARMC1 (armadillo repeat containing 1)
- PLCE1 (phospholipase C epsilon 1)
- DTL (denticleless E3 ubiquitin protein ligase adapter)
- DNTTIP2 (deoxynucleotidyltransferase terminal interacting protein 2)

Down-regulated or lower (47):
FBXO5, ATN1, NPRL2, COPB2, KYAT3, CDK5RAP3, ASB1, C2CD2, TMEM106C, CHD8, BTN3A1, ALDH7A1, HCN2, ACSBG1, MAPKAPK2, MAP3K12, CACNB1, FAM50A, QTGAL, P2RY14, DICER1, HTR2C, ENPP4, CYP4A11, IREB2,
BEND5, UBE3C, NRSN2, CD84, PTPN21, BNIP3L, UBR7, DPF2, BAD, LPGAT1, CALM1, KIF14, RBCK1, STAT5B, DNMBP, C10orf95, DAXX, GAPDH, BECN1, HTR3A, EDA, SIRAL2

Gene list: CPC012 PC3 6H-t5212475-10.0
